alimemazine-3478
Homo sapiens, Harmonizome dataset CMAP Signatures of Differentially Expressed Genes for Small Molecules

Set type: small molecule perturbation
Association: gene-small molecule associations by differential expression of gene following small molecule perturbation
Measurement: gene expression by microarray

Increased expression (99):
- OTUB2 (OTU deubiquitinase, ubiquitin aldehyde binding 2)
- MAN2A2 (mannosidase alpha class 2A member 2)
- DNMT3A (DNA methyltransferase 3 alpha)
- HNRNPU (heterogeneous nuclear ribonucleoprotein U)
- CRIP1 (cysteine rich protein 1)
- TPSG1 (tryptase gamma 1)
- DCBLD2 (discoidin, CUB and LCCL domain containing 2)
- CD83 (CD83 molecule)
- CLCN6 (Cl-/H+ antiporter 6)
- RPS6KA2 (ribosomal protein S6 kinase A2)
- TAF5L (TATA-box binding protein associated factor 5 like)
- SLC4A4 (solute carrier family 4 member 4)
- LEPR (leptin receptor)
- PPIL2 (peptidylprolyl isomerase like 2)
- ZNF446 (zinc finger protein 446)
- ZNF350 (zinc finger protein 350)
- POFUT1 (protein O-fucosyltransferase 1)
- PTPRCAP (protein tyrosine phosphatase receptor type C associated protein)
- ST3GAL2 (ST3 beta-galactoside alpha-2,3-sialyltransferase 2)
- SIRPA (signal regulatory protein alpha)
- TRAF2 (TNF receptor associated factor 2)
- LMO4 (LIM domain only 4)
- COA1 (cytochrome c oxidase assembly factor 1)
- FOSL2 (FOS like 2, AP-1 transcription factor subunit)
- SCARA3 (scavenger receptor class A member 3)
- REPS1 (RALBP1 associated Eps domain containing 1)
- TAPBP (TAP binding protein)
- QTMAN (queuosine-tRNA mannosyltransferase)
- BTBD7 (BTB domain containing 7)
- FOSL1 (FOS like 1, AP-1 transcription factor subunit)
- PLAGL1 (PLAG1 like zinc finger 1)
- HIVEP3 (HIVEP zinc finger 3)
- ADGRG2 (adhesion G protein-coupled receptor G2)
- CD300A (CD300a molecule)
- RBMS2 (RNA binding motif single stranded interacting protein 2)
- HSD17B14 (hydroxysteroid 17-beta dehydrogenase 14)
- B3GNT3 (UDP-GlcNAc:betaGal beta-1,3-N-acetylglucosaminyltransferase 3)
- SPAG4 (sperm associated antigen 4)
- DIXDC1 (DIX domain containing 1)
- TBKBP1 (TBK1 binding protein 1)
- SNX1 (sorting nexin 1)
- EGF (epidermal growth factor)
- PRMT2 (protein arginine methyltransferase 2)
- PLAUR (plasminogen activator, urokinase receptor)
- ACACB (acetyl-CoA carboxylase beta)
- RCHY1 (ring finger and CHY zinc finger domain containing 1)
- GABRB2 (gamma-aminobutyric acid type A receptor subunit beta2)
- HDAC5 (histone deacetylase 5)
- ERAP1 (endoplasmic reticulum aminopeptidase 1)
- NOL10 (nucleolar protein 10)
- SRRT (serrate, RNA effector molecule)
- RALGPS1 (Ral GEF with PH domain and SH3 binding motif 1)
- KIAA0930 (KIAA0930)
- PKNOX2 (PBX/knotted 1 homeobox 2)
- GIT2 (GIT ArfGAP 2)
- RNASEL (ribonuclease L)
- ITGAL (integrin subunit alpha L)
- STC1 (stanniocalcin 1)
- LAMP3 (lysosome associated membrane protein 3)
- SOCS6 (suppressor of cytokine signaling 6)
- NUP188 (nucleoporin 188)
- DIO2 (iodothyronine deiodinase 2)
- SYN2 (synapsin II)
- TTC38 (tetratricopeptide repeat domain 38)
- ZFP36L2 (ZFP36 like 2 zinc finger CCCH-type)
- CCL27 (C-C motif chemokine ligand 27)
- AGMAT (agmatinase (putative))
- PSIP1 (PC4 and SRSF1 interacting protein 1)
- TTC9 (tetratricopeptide repeat domain 9)
- MLLT10 (MLLT10 histone lysine methyltransferase DOT1L cofactor)
- ARHGEF4 (Rho guanine nucleotide exchange factor 4)
- CCDC186 (coiled-coil domain containing 186)
- OLIG2 (oligodendrocyte transcription factor 2)
- ELOVL5 (ELOVL fatty acid elongase 5)
- GNE (glucosamine (UDP-N-acetyl)-2-epimerase/N-acetylmannosamine kinase)
- FBXW10B (F-box and WD repeat domain containing 10B)
- LDB1 (LIM domain binding 1)
- SPDEF (SAM pointed domain containing ETS transcription factor)
- NPR2 (natriuretic peptide receptor 2)
- PHKA2 (phosphorylase kinase regulatory subunit alpha 2)
- INPP5B (inositol polyphosphate-5-phosphatase B)
- SORBS3 (sorbin and SH3 domain containing 3)
- USB1 (U6 snRNA biogenesis phosphodiesterase 1)
- UCN (urocortin)
- SDC2 (syndecan 2)
- ABCC2 (ATP binding cassette subfamily C member 2)
- SETD1A (SET domain containing 1A, histone lysine methyltransferase)
- BHLHE40 (basic helix-loop-helix family member e40)
- IGHG1 (immunoglobulin heavy constant gamma 1 (G1m marker))
- CYP2R1 (cytochrome P450 family 2 subfamily R member 1)
- HIPK3 (homeodomain interacting protein kinase 3)
- HCN4 (hyperpolarization activated cyclic nucleotide gated potassium channel 4)
- MAPK7 (mitogen-activated protein kinase 7)
- SNAI2 (snail family transcriptional repressor 2)
- EXOC7 (exocyst complex component 7)
- CTSF (cathepsin F)
- IFT140 (intraflagellar transport 140)
- EMSY (EMSY transcriptional repressor, BRCA2 interacting)
- NGLY1 (N-glycanase 1)

Decreased expression (99):
- BGLAP (bone gamma-carboxyglutamate protein)
- ALG12 (ALG12 alpha-1,6-mannosyltransferase)
- SYCP2 (synaptonemal complex protein 2)
- ADM (adrenomedullin)
- GTF2H3 (general transcription factor IIH subunit 3)
- SULT2B1 (sulfotransferase family 2B member 1)
- SCAMP4 (secretory carrier membrane protein 4)
- SNAPC2 (small nuclear RNA activating complex polypeptide 2)
- LRP3 (LDL receptor related protein 3)
- TOP6BL (TOP6B like initiator of meiotic double strand breaks)
- H2AC14 (H2A clustered histone 14)
- FBXO31 (F-box protein 31)
- PC (pyruvate carboxylase)
- CDK20 (cyclin dependent kinase 20)
- IRF1 (interferon regulatory factor 1)
- CORO2A (coronin 2A)
- SLC22A14 (solute carrier family 22 member 14)
- LRRC61 (leucine rich repeat containing 61)
- VPS33A (VPS33A core subunit of CORVET and HOPS complexes)
- H3C2 (H3 clustered histone 2)
- PHC1 (polyhomeotic homolog 1)
- MAB21L4 (mab-21 like 4)
- ELMO3 (engulfment and cell motility 3)
- TRIM66 (tripartite motif containing 66)
- DGCR11 (DiGeorge syndrome critical region gene 11)
- NR1H2 (nuclear receptor subfamily 1 group H member 2)
- PHLDA3 (pleckstrin homology like domain family A member 3)
- ZNF282 (zinc finger protein 282)
- VPS39 (VPS39 subunit of HOPS complex)
- DTX4 (deltex E3 ubiquitin ligase 4)
- DENND4B (DENN domain containing 4B)
- CRY2 (cryptochrome circadian regulator 2)
- MCRS1 (microspherule protein 1)
- SIGIRR (single Ig and TIR domain containing)
- GTF3C5 (general transcription factor IIIC subunit 5)
- CCDC121 (coiled-coil domain containing 121)
- CLDN3 (claudin 3)
- STRN4 (striatin 4)
- SIRT2 (sirtuin 2)
- ZFP30 (ZFP30 zinc finger protein)
- CLDN4 (claudin 4)
- WDR33 (WD repeat domain 33)
- KIAA0319L (KIAA0319 like)
- ENTREP1 (endosomal transmembrane epsin interactor 1)
- MAMLD1 (mastermind like domain containing 1)
- SLC2A8 (solute carrier family 2 member 8)
- TBC1D19 (TBC1 domain family member 19)
- SLC37A1 (solute carrier family 37 member 1)
- CDC42BPB (CDC42 binding protein kinase beta)
- CSRP2 (cysteine and glycine rich protein 2)
- PIGZ (phosphatidylinositol glycan anchor biosynthesis class Z (Gwada blood group))
- ATAD5 (ATPase family AAA domain containing 5)
- LZTS3 (leucine zipper tumor suppressor family member 3)
- CLSPN (claspin)
- KDM5C (lysine demethylase 5C)
- LGALS3BP (galectin 3 binding protein)
- FKBP10 (FKBP prolyl isomerase 10)
- NABP2 (nucleic acid binding protein 2)
- WDR25 (WD repeat domain 25)
- SERPINF1 (serpin family F member 1)
- TRAF6 (TNF receptor associated factor 6)
- TSPAN15 (tetraspanin 15)
- TMA16 (translation machinery associated 16 homolog)
- CAMTA2 (calmodulin binding transcription activator 2)
- PLA2G3 (phospholipase A2 group III)
- GPR143 (G protein-coupled receptor 143)
- PRR15L (proline rich 15 like)
- ALKBH4 (alkB homolog 4, lysine demethylase)
- TBC1D17 (TBC1 domain family member 17)
- PSKH1 (protein serine kinase H1)
- KLHL26 (kelch like family member 26)
- PLCB3 (phospholipase C beta 3)
- ADGRE5 (adhesion G protein-coupled receptor E5)
- GUSBP3 (GUSB pseudogene 3)
- FAAH (fatty acid amide hydrolase)
- SUN2 (Sad1 and UNC84 domain containing 2)
- RNF126P1 (ring finger protein 126 pseudogene 1)
- MFAP2 (microfibril associated protein 2)
- STAG3L1 (STAG3 cohesin complex component like 1 (pseudogene))
- NCS1 (neuronal calcium sensor 1)
- SMYD5 (SMYD family member 5)
- TAP1 (transporter 1, ATP binding cassette subfamily B member)
- PLD3 (phospholipase D family member 3)
- CENPT (centromere protein T)
- NXPH4 (neurexophilin 4)
- SLC29A3 (solute carrier family 29 member 3)
- DYNC2H1 (dynein cytoplasmic 2 heavy chain 1)
- ERCC4 (ERCC excision repair 4, endonuclease catalytic subunit)
- NAT9 (N-acetyltransferase 9)
- ZNF768 (zinc finger protein 768)
- H2AC13 (H2A clustered histone 13)
- ZNF219 (zinc finger protein 219)
- CCDC85C (coiled-coil domain containing 85C)
- KIAA0513 (KIAA0513)
- ABHD4 (abhydrolase domain containing 4, N-acyl phospholipase B)
- OR7E156P (olfactory receptor family 7 subfamily E member 156 pseudogene)
- MKS1 (MKS transition zone complex subunit 1)
- ZSCAN31 (zinc finger and SCAN domain containing 31)
- PAQR6 (progestin and adipoQ receptor family member 6)
